# Based Gbm44 Glioma Bat1 GSE129542 1

Organism: Homo sapiens
Source: Enrichr library RNAseq Automatic GEO Signatures Human
Set type: genes differentially expressed between conditions of a GEO RNA-seq study

Up-regulated or higher (250):
ABCB6, ABCC3, ACBD3, ADPRHL1, AFG3L2, AKAP8L, ALDH3B1, ALDH6A1, ANKRD12, ANKRD33B, ARHGAP4, ARID4A, ARID4B, ARL14, ARL8A, ATP6V0A1, B3GALNT2, BCAN, BCL9L, BECN1, BMF, BRCA2, C12orf57, C4A, C5,
CACFD1, CAMLG, CCDC12, CCN2, CEP295, CEP95, CES2, CFAP43, CILP2, CMTM3, CNOT3, CTNND2, CYP1B1, DCHS1, DCP1A, DCP2, DMPK, DMTN, DNAJC25, DUSP16, DUSP8, DYNLL2, DYNLRB1, DYNLT2B, EEFSEC,
EFCAB8, ELP5, EPB41L4B, FA2H, FAAH, FAM114A2, FAM234A, FBXO42, FBXW8, FER1L4, FRMD4A, FRS2, FSCN1, FURIN, GAN, GARIN5A, GCLC, GFUS, GGT1, GNAI2, GNG3, GOLGA3, GPR107, GTF2IP13, GUCD1,
H2BC5, H3C6, H4C14, H4C8, HAPLN4, HCFC1R1, HDAC9, HECW1, HIP1R, HOOK2, HSD17B10, HSPG2, IBTK, IFITM10, IL32, IMPACT, INPP1, IRF5, ITGB2, JUND, KATNAL1, KCTD2, KLHDC3, KLHL15, KRT8,
KRT80, LAGE3, LASP1NB, LCOR, LMLN, LRRC27, LSM11, LYPD5, MAFK, MAP2, MAP3K14, MAP9, MAPRE3, MAX, MDM2, MEIOSIN, MIB2, MIDN, MIGA1, MLH1, MRRF, MSRB2, MUC20, MVB12B, MYL5,
N4BP2L1, NAPB, NARF, NCKAP5L, NELFA, NIPSNAP3A, NLGN3, NMT2, NPIPB9, NR1H3, NUTM2B, NXF1, OCIAD2, OCLN, OGDH, OGFR, OSBPL2, PAAF1, PACS1, PAPOLG, PARD6B, PARL, PEDS1, PEX1, PIM2,
PKP3, PLAC9, PLEKHA3, PLK2, POLR3GL, PPP1R10, PPP1R16A, PPP1R21, PRELID3B, PRKAG2, PRKRIP1, PRRC1, QKI, RARS2, RASGRF1, RBAK, RBM12B, RBM15, RBM38, RC3H1, REC8, REPS1, RERE, RNF214, RP1-34B20.21,
RP11-124L9.2, RP11-159D12.5, RP11-166B2.1, RPIA, RPL9P7, RRAGD, RSF1, RUFY1, RUSC2, SARM1, SBNO1, SEC24A, SERPINA1, SET, SF3B4, SGPP2, SH3BGR, SHISA5, SKOR1, SLC22A5, SLC34A3, SLC3A2, SLC9A8, SMARCD3, SNX15,
SNX30, SPACA9, SPOCK2, SPTY2D1, SQSTM1, SS18, STX3, SUPT5H, SURF1, SYF2, SYVN1, TBC1D12, TCAP, TCEA2, TET3, TM9SF4, TMED4, TMEM128, TMEM187, TMEM67, TNS2, TNXB, TP53, TRIM16, TRPC4AP,
TTLL9, TUT1, UQCC1, USF2, USP49, WHR1, YJEFN3, YOD1, YTHDC1, ZBTB10, ZBTB34, ZFP3, ZFP36, ZMIZ2, ZMYM5, ZNF227, ZNF256, ZNF264, ZNF292, ZNF398, ZNF510, ZNF622, ZNF8, ZNF84, ZNF850

Down-regulated or lower (250):
MYDGF UBE2S VSTM1 IL1B ALDH16A1 IL6 FDPS ARHGAP31 NFKBIZ PAM TMEM97 GPR3 BDH1 DDX46 NOC4L CSF3 CCNB1 TMEM200A CHRAC1 SIRPA SLC37A3 CPLX3 HSP90AA1 H1-0 CYB561D1
BASP1 BTD RTN4R LIPE ETHE1 SRM ALDH1A3 APLP2 FGF2 HYCC1 TYSND1 ACSS2 SLC25A6 PRR11 TOR1B ANLN APP MCL1 QTRT1 RTTN DNASE2 SSR3 GAA FASN EIF4G3
FAM3A PYCR3 RAB3B NUDT16 CLDN12 ACADVL KNSTRN BAG2 CDK2AP1 POLA2 SACK1D GHDC EIF3C H2BC9 SCPEP1 DNAAF5 LRRC59 SLC44A2 ISOC2 LDHA PVR OPA3 CCDC136 NCLN BRK1
BDNF ST3GAL2 AKR7A2 ZNF771 TYK2 PAQR4 PIGW SMG9 TTC31 BMPR2 MTHFD2L SEMA6C CD320 FRMD6 MON1A TGM2 RPSAP52 GNA12 FAM86C1P PIF1 SLC25A1 AC098614.2 GCDH CXCL3 TCTA
GLYCTK FBXO9 SPAG5 HDGF AMDHD2 SERPINB2 RGMB TNIP1 MATCAP1 TAP2 KPTN DDIT4L SHC1 TIPE1 PITX1 IL1A RAB11FIP1P1 SH3BGRL3 LRP10 KRT33B OGT CDC37 PPIP5K1 STEAP1B FPGS
CKAP2L PXMP4 TMEM158 SLC43A1 PFAS CXCL1 IL13RA2 PHLDA2 NAA40 CH17-472G23.4 YWHAG ESM1 CREG1 PLS3 PON2 TMEM168 RNF215 CENPM SEMA4F SH3GLB2 LMAN1L FAM167A TAX1BP3 ERRFI1 LIMA1
EPGN TRABD MVP NBPF8 GNG11 MLLT11 NAT14 EXT1 TEDC2 TPCN2 ELOVL1 MIMS2 FAM171A2 KISS1 S1PR3 PPFIA2 KYAT3 GYS1 FMNL3 NHP2 CBLN2 ATF5 ALDOA STEAP2 CD59
UBASH3B EGFR LZTR1 PCBP1 C3 TUBB6 ACOT2 CDK5 TEAD2 ATG7 FN1 ASPH SLC52A2 B4GAT1 PLCXD1 ZDHHC8 S1PR1 SLC12A9 PGGHG PABPN1 ENOSF1 HERC4 CXCL5 PIGO MOSMO
ATF6B FSD1 TIMM10B MEX3D PBXIP1 KCNN1 CORO1C CRLF1 TNFSF9 GSTT1 SURF4 OCRL GUSB RFX5 HLX SLC35H1 GALK1 EBP CAMK2G BCAR3 SLC35B2 XYLT2 EXT2 PSMD2 VWA1
MOGS LEPROT APOBEC3C MIF OS9 ITPR2 P3H3 ADGRA3 IL12A PNPLA2 MAPKBP1 RCN3 CHERP PHLDA1 ADAMTS6 BCL2L2 FKBP10 BMAL2 SYNJ2BP SIL1 ACTB C1QL4 CENPI ZDHHC24 ARF3

Study: GSE129542
